Gene set: The Overlap In HD Changed Genes In Human Blood In 5 Studies PMID29652574
Species: Homo sapiens
Database: Enrichr library HDSigDB Human 2021
Study: PMID:29652574
Set type: gene signatures collected for Huntington's disease research
Resource: https://www.hdinhd.org/

Genes (14):
- ABHD3 (abhydrolase domain containing 3, phospholipase)
- CD302 (CD302 molecule)
- DCAKD (dephospho-CoA kinase domain containing)
- FBXL5 (F-box and leucine rich repeat protein 5)
- HNRNPK (heterogeneous nuclear ribonucleoprotein K)
- MAP4K1 (mitogen-activated protein kinase kinase kinase kinase 1)
- NPL (N-acetylneuraminate pyruvate lyase)
- PTPRCAP (protein tyrosine phosphatase receptor type C associated protein)
- RGS2 (regulator of G protein signaling 2)
- TSNAX (translin associated factor X)
- UNC50 (unc-50 inner nuclear membrane RNA binding protein)
- VNN1 (vanin 1)
- WDR47 (WD repeat domain 47)
- ZC3H7A (zinc finger CCCH-type containing 7A)
